Organism: Homo sapiens
Source: Harmonizome dataset CMAP Signatures of Differentially Expressed Genes for Small Molecules
Set type: small molecule perturbation
Association: gene-small molecule associations by differential expression of gene following small molecule perturbation
Measurement: gene expression by microarray

Increased expression (98):
ABCC3 ADAMTS12 ADCY1 AP1S1 ARL14 ARTN ATM BAX BNC1 CACNG4 CASP10 CCDC106 CDC5L CLCN7 CNNM2 CTSZ CXCL12 CYP17A1 DCUN1D4 DUSP9 EGR1 ELF2 EML2 EMSY EPN1
FGF1 FMOD FZR1 GATAD2A GPR137 GPRIN2 GUSBP3 HIVEP3 IFIT2 IGFBP5 IMPACT ING4 JPT2 KHSRP KIFC1 KRIT1 LIN7C LMCD1 LRRC37A3 LRRK1 LYPD3 MAP1B MAP2K3 MAPT MATN3
MAX MEX3D MLLT10 MLYCD MNS1 NCOA2 NOL12 NR4A1 NSD3 PASK PDAP1 PDCD2 PDIA4 PEX1 PEX11A PGAP1 PHLDB1 PIAS1 PIP5K1A PLIN2 POLR3G PPP3R1 PTPN21 RALGPS1 RARS1
RBM3 RNF146 SARS2 SGSM3 SIVA1 SKIL SLC22A17 SREBF2 SRRM2 SSBP2 SSH3 STK16 TBC1D30 TBXA2R TDRD3 TFAP4 TNKS2 TRMO VAV3 YOD1 ZFYVE9 ZNF137P ZNF862

Decreased expression (100):
ACADS, ADAM15, AFAP1, AP5S1, APBB1, APLP1, ARHGDIB, ARID3B, ARL2, BANK1, CA5BP1, CARD8, CBR1, CCNJ, CHMP6, CLCN2, CLIC3, CLSPN, CST4, DCLRE1B, DDX54, DNAJC17, DNAL4, DTWD1, EDN1,
EEF2KMT, ERMP1, FBXW7, FKBPL, GLI3, HDHD3, HERC6, HOXC4, HSPBP1, IFT46, IGFLR1, IL17RA, IL32, IL4R, KCNN4, KRT4, L2HGDH, LINC00339, MANSC1, ME3, METTL8, MPI, MPP3, MT1HL1, MTMR11,
NCS1, NDRG4, NOD1, NOTCH1, NR1H3, PEX6, PHKG2, PILRB, PLD3, PLEKHM2, PLTP, PPIP5K1, PRSS8, PTCD2, RAB33B, ROGDI, SCARA3, SCMH1, SECISBP2, SHB, SHPK, SIRT2, SKA1, SLC2A8, SLC37A1,
SMA4, SMAD7, SNHG20, SNX15, SPATA2L, ST3GAL5, STEEP1, SUN2, TAGLN, TCTN2, TEDC2, TMOD3, TNFSF15, TRAPPC6A, UBXN8, USP6NL, XPNPEP3, ZKSCAN3, ZMAT5, ZNF189, ZNF276, ZNF696, ZNF747, ZNF778, ZNF804A

Gene set: sulfacetamide-1817
